Organism: Homo sapiens
Source: Harmonizome dataset LINCS L1000 CMAP Chemical Perturbation Consensus Signatures
Set type: small molecule perturbation
Association: gene-small molecule associations by differential expression of gene following small molecule perturbation
Measurement: gene expression by L1000 assay

Increased expression (5):
- RRP8 (ribosomal RNA processing 8)
- ZDHHC6 (zDHHC palmitoyltransferase 6)
- BBOX1 (gamma-butyrobetaine hydroxylase 1)
- EGR1 (early growth response 1)
- PCK2 (phosphoenolpyruvate carboxykinase 2, mitochondrial)

Decreased expression (3):
- HSPA8 (heat shock protein family A (Hsp70) member 8)
- SYNGR3 (synaptogyrin 3)
- KLHDC2 (kelch domain containing 2)

Gene set: triflusal
